Organism: Mus musculus
Source: Enrichr library RNAseq Automatic GEO Signatures Mouse
Set type: genes differentially expressed between conditions of a GEO RNA-seq study

Up-regulated or higher (250):
AA986860, Acer2, Actn1, Adamts4, Adgrl2, Adora2b, Akap1, Ampd2, Amz1, Angptl4, Ankrd50, Ano6, Anxa11, Hap1, Arap1, Arhgef25, Arid1a, Arrdc3, Atp2c2, Atxn2l, B3gnt7, B4galt3, B4galt6, Bach2, Bcr,
Bend3, Birc3, Bmper, Cblb, Ccnl2, Cdk5r1, Cfap43, Chst2, Clasp2, Clcn6, Cnnm2, Cramp1, Crispld2, Crtc2, Csf1, Cux1, Cx3cl1, Cxcl1, Cyfip2, Dnm2, Dock5, Dock6, Dtx3, Dtx3l, Dyrk2,
Dysf, E2f7, E2f8, Egln1, Egr1, Elf3, Elf4, Elmo1, Eml4, Esam, Etnk1, Etv3, Fchsd2, Fgfr2, Fhip1b, Flnb, Flt3, Fnbp4, Fndc9, Fos, Gata3, Gata3os, Gata3un, Gatad2b, Gbp3,
Gbp5, Gdpd5, Gfpt2, Gm7694, Gpr146, Gramd2a, Heg1, Hspa1a, Icam1, Igf1r, Igf2bp1, Insm1, Irs2, Itga5, Jak3, Jmy, Junb, Kcnk5, Kctd17, Kdm6b, Klhl26, Klhl29, Lama5, Lcor, Ldlrap1,
Litaf, Lmtk3, Lpp, Lrrc8b, Lrrc8d, Madcam1, Maml1, Map3k1, Mapk8ip3, Mllt6, Mlxip, Mtcl2, Mxd1, Myo1e, Nck2, Ncoa6, Ndrg1, Nectin2, Nedd4l, Nfkb1, Nfkb2, Nfkbia, Nfkbiz, Ngp, Niban1,
Nid1, Nlrc5, Nod2, Nos1ap, Notch2, Npr3, Nr4a3, Nrip1, Oasl2, Olfm4, P3h2, Pabpc4, Pan3, Parp10, Parp14, Parp4, Parp9, Parvb, Pcdh12, Pdgfrb, Peak1, Per1, Pfkfb3, Phactr1, Pim3,
Pla2g4d, Pla2g4e, Plcd1, Plekhg3, Plekhm1, Plpp3, Pml, Podxl, Prkce, Prkch, Proser2, Prrc2c, Ptpn13, Ptprm, Rab3ip, Rapgef3, Rasd1, Rasgef1b, Rassf2, Relb, Rgs9bp, Rhbdf1, Rhbdf2, Rnf114, Zfp36,
Rnf24, Rrp1b, Sbno2, Scd1, Sdc1, Sec24b, Sema3e, Sema4d, Sema6a, Septin11, Sh2b2, Sh3bp4, Shroom1, Sik1, Sipa1l1, Slc25a25, Slc30a2, Slc41a2, Slc43a2, Slc6a2, Slc7a7, Slc9a5, Slc9a8, Slc9b2, Smg7,
Smox, Snrk, Socs3, Sorcs2, Specc1, Spred2, Srd5a1, Srgap2, Srgap3, Srrm1, Ssh3, Stat2, Stat3, Stc1, Strip1, Stx2, Sv2b, Svep1, Syn2, Syna, Tap1, Tgfbr3, Tgm1, Tiam1, Ticam1,
Timp3, Tmc5, Tmem131, Tmem132e, Tmem86a, Tnfaip3, Tnfrsf10b, Tnfrsf1a, Tns3, Tram2, Trib1, Trim24, Trim25, Trp53i11, Trp63, Ttc24, Whamm, Wipf2, Wipf3, Ypel2, Zc3hav1, Zfp217, Zfp516, Zfp592, Zfp609

Down-regulated or lower (250):
2310009B15Rik, 4930521O11Rik, 4930522L14Rik, A430005L14Rik, Aard, Adcyap1r1, Akr1b7, Alas2, Aopep, Ap1ar, Asb10, Atp5mc1, Barx1, BC003331, Bloc1s1, Bmi1, Bmp10, Bola3, Bpgm, Cabp7, Hpca, Cacybp, Calm1, Ccnd1, Cdc25b,
Cdk4, Cdr2, Cep15, Cep20, Cfap298, Chchd2, Cib2, Coa6, Commd6, Cops9, Cox16, Coxfa4, Ct45a, Cts3, D3Ertd751e, Dmd, Dmrtc1a, Dock11, Dpy30, Dynll1, Dynlrb1, Ecscr, Eef1akmt1, Elof1, Erfl,
Esco1, Etaa1, Exosc9, Fam124a, Fam221a, Fam236e, Fam89b, Fbxo2, Fdps, Fkbp4, Flrt1, Fnta, Fxyd1, Gcsh, Get3, Glrx, Glrx5, Gm10251, Gm13135, Gm14305, Gm14325, Gm14326, Gm14410, Gm14419, Gm20939,
Gm28438, Gm3029, Gm44715, Gm4631, Gm4724, Gm5133, Gm6710, Gmfb, Gpx4, H2-Aa, Hacd1, Hba-a1, Hba-a2, Hbb-bs, Hbb-bt, Hdhd3, Hemk2, Hes1, Hook1, Hr, Hrk, Hsd3b6, Id2, Idh1, Ift20,
Ipp, Itpa, Itpka, Kbtbd8, Kcnc4, Kcnj12, Lamtor4, Lamtor5, Lfng, Lipt2, Lrif1, Lrrc75a, Lsm7, Lysmd3, Lztfl1, Mapk8ip1, Mgst1, Mgst3, Mkks, Mmp12, Mob4, Mrm3, Mrpl36, Mrpl40, Mrpl41,
Mrps24, mt-Atp8, mt-Cytb, mt-Nd2, mt-Nd3, mt-Nd4, mt-Nd4l, mt-Nd6, Mtch1, Mtrnr2l7, Myb, Ndufb7, Nherf2, Nme2, Nme3, Nme4, Nol8, Nppc, Npy4r, Nqo2, Nudt14, Nudt17, Nudt2, Nup35, Oat,
Ormdl1, Pdcl, Pex16, Pex2, Pgap1, Plcxd2, Polr2i, Polr3g, Ppcs, Ppil1, Ppp1r8, Prdm6, Psg22, Psmd5, Psph, Purg, Rab29, Rac3, Rasal1, Rasl11a, Rassf3, Rb1cc1, Rbp1, Rex1bd, Rnaseh2b,
Rnf222, Rpl30, Sanbr, Scoc, Sdhaf4, Sec61b, Serp1, Shisa2, Ska2, Snapc5, Snca, Snx7, Sowahd, Sox13, Star, Stk17b, Sult6b2, Swi5, Synj2bp, Taf7, Tdrkh, Tex30, Them4, Tigar, Tmem165,
Tmem167, Tmem205, Tomm5, Tox2, Tprg1l, Trim10, Trmt9b, Tsen34, Ttc32, Tuba1a, Tuba3b, Tubb2a, Uba5, Ube2l6, Ube2v2, Unc119, Uqcr11, Uros, Vamp7, Xlr, Xlr3c, Zfp1006, Zfp260, Zfp386, Zfp433,
Zfp54, Zfp566, Zfp606, Zfp62, Zfp638, Zfp644, Zfp748, Zfp758, Zfp873, Zfp931, Zfp932, Zfp942, Zfp966, Zfp97, Zfp971, Zfp984, Zfp991, Zfp992, Zfp993, Zfp994, Zfp995, Zfp998, Zhx1, Znf41-ps, Zscan21

Set: Distinguished Dominant Preterm Labor GSE114939 1
Study: GSE114939
